# BRD-K39187410_-666_A375_6.0_h_10.0_um

Organism: Homo sapiens
Source: Harmonizome dataset LINCS L1000 CMAP Signatures of Differentially Expressed Genes for Small Molecules
Set type: small molecule perturbation
Association: gene-small molecule associations by differential expression of gene following small molecule perturbation
Measurement: gene expression by L1000 assay

Increased expression (14):
- 1060P11.3
- ALOX5 (arachidonate 5-lipoxygenase)
- FHL1 (four and a half LIM domains 1)
- GAS1 (growth arrest specific 1)
- GNA11 (G protein subunit alpha 11)
- HSPA1A (heat shock protein family A (Hsp70) member 1A)
- KRT18 (keratin 18)
- KRT7 (keratin 7)
- MKNK2 (MAPK interacting serine/threonine kinase 2)
- OXTR (oxytocin receptor)
- SLC5A6 (solute carrier family 5 member 6)
- SRSF6 (serine and arginine rich splicing factor 6)
- TDO2 (tryptophan 2,3-dioxygenase)
- TP53 (tumor protein p53)

Decreased expression (19):
ADGRG6, ANK3, ARID4B, CCL20, CEACAM6, CNIH4, DOCK4, HMGA2, IGF1R, IGF2BP3, NEDD4L, NFATC3, NVL, SLC39A8, SPRR1A, SPRR1B, THBS1, TOX3, ZMIZ1
